# disulfiram

Organism: Homo sapiens
Source: DSigDB
Evidence: expression signature from Connectivity Map microarrays

Down in HL60 cells (2):
LINC00273, EIF5A

Up in HL60 cells (37):
ALAS1 ATP2B1 ATP2C1 BAG3 CSGALNACT2 DNAJB1 FTH1 HSPA1A HSPA1B HSPA4L HSPA6 HSPB1 HSPH1 ID2 ID2B IER5 MAFB MAFF ME1 MT1E MT1F MT1G MT1H MT1HL1 MT1M
MT1P3 MT1X MT2A NPL PIR PTX3 RGS2 RIT1 SAXO6 SEC24D SGK1 TNFAIP6

Down in MCF7 cells (1):
- RET (ret proto-oncogene)

Up in MCF7 cells (69):
- HERPUD1 (homocysteine inducible ER protein with ubiquitin like domain 1)
- DDIT3 (DNA damage inducible transcript 3)
- HSPH1 (heat shock protein family H (Hsp110) member 1)
- TES (testin LIM domain protein)
- CAMTA1 (calmodulin binding transcription activator 1)
- MT2A (metallothionein 2A)
- SERPINH1 (serpin family H member 1)
- SLC30A1 (solute carrier family 30 member 1)
- RGS2 (regulator of G protein signaling 2)
- MT1HL1 (metallothionein 1H like 1)
- DHRS2 (dehydrogenase/reductase 2)
- MT1F (metallothionein 1F)
- MT1G (metallothionein 1G)
- NPL (N-acetylneuraminate pyruvate lyase)
- MAFF (MAF bZIP transcription factor F)
- HSPA6 (heat shock protein family A (Hsp70) member 6)
- CHAC1 (ChaC glutathione specific gamma-glutamylcyclotransferase 1)
- EGR1 (early growth response 1)
- AKR1C1 (aldo-keto reductase family 1 member C1)
- VEGFA (vascular endothelial growth factor A)
- RGPD4 (RANBP2 like and GRIP domain containing 4)
- GDF15 (growth differentiation factor 15)
- PMAIP1 (phorbol-12-myristate-13-acetate-induced protein 1)
- HSPA1B (heat shock protein family A (Hsp70) member 1B)
- SH3BGR (SH3 domain binding glutamate rich protein)
- ATF7IP2 (activating transcription factor 7 interacting protein 2)
- JUN (Jun proto-oncogene, AP-1 transcription factor subunit)
- HSPA4L (heat shock protein family A (Hsp70) member 4 like)
- MT1X (metallothionein 1X)
- DDIT4 (DNA damage inducible transcript 4)
- RAPGEFL1 (Rap guanine nucleotide exchange factor like 1)
- TRIM16 (tripartite motif containing 16)
- HMOX1 (heme oxygenase 1)
- ATF3 (activating transcription factor 3)
- RGPD3 (RANBP2 like and GRIP domain containing 3)
- MXI1 (MAX interactor 1, dimerization protein)
- SLCO4A1 (solute carrier organic anion transporter family member 4A1)
- ID1 (inhibitor of DNA binding 1)
- AKR1C3 (aldo-keto reductase family 1 member C3)
- ZNF473 (zinc finger protein 473)
- MT1H (metallothionein 1H)
- DNAJB9 (DnaJ heat shock protein family (Hsp40) member B9)
- FKBP4 (FKBP prolyl isomerase 4)
- NFIL3 (nuclear factor, interleukin 3 regulated)
- P4HA2 (prolyl 4-hydroxylase subunit alpha 2)
- DNAJB4 (DnaJ heat shock protein family (Hsp40) member B4)
- SOCS2 (suppressor of cytokine signaling 2)
- CSRP2 (cysteine and glycine rich protein 2)
- CLU (clusterin)
- HSPA1A (heat shock protein family A (Hsp70) member 1A)
- SNHG17 (small nucleolar RNA host gene 17)
- RGPD5 (RANBP2 like and GRIP domain containing 5)
- DNAJB1 (DnaJ heat shock protein family (Hsp40) member B1)
- ENTREP1 (endosomal transmembrane epsin interactor 1)
- SLC1A4 (solute carrier family 1 member 4)
- FYN (FYN proto-oncogene, Src family tyrosine kinase)
- C1orf115 (chromosome 1 open reading frame 115)
- GEM (GTP binding protein overexpressed in skeletal muscle)
- RGPD6 (RANBP2 like and GRIP domain containing 6)
- FOSL1 (FOS like 1, AP-1 transcription factor subunit)
- SLC7A11 (solute carrier family 7 member 11)
- TXNRD1 (thioredoxin reductase 1)
- MT1P3 (metallothionein 1 pseudogene 3)
- ID3 (inhibitor of DNA binding 3)
- DUSP1 (dual specificity phosphatase 1)
- IER5 (immediate early response 5)
- RGPD8 (RANBP2 like and GRIP domain containing 8)
- AKR1C2 (aldo-keto reductase family 1 member C2)
- GADD45A (growth arrest and DNA damage inducible alpha)

Up in PC3 cells (25):
ARC CCN2 CLU CRYAB DNAJB1 DNAJB9 EGR1 FOS GABARAPL1 GABARAPL3 HERPUD1 HMOX1 HSPA1A HSPA1B HSPA4L HSPA6 HSPH1 MT1F MT1M MT1X PPP1R15A SERPINH1 SLC30A1 SLC7A11 TSPYL2
